# HD Markers In Rat TRE Cells GSE12481

Organism: Mus musculus
Source: Enrichr library HDSigDB Mouse 2021
Set type: gene signatures collected for Huntington's disease research
Resource: https://www.hdinhd.org/

Genes (18):
Setd5, Opn3, Gng2, Npy, Nxph1, Cyp26b1, Snx7, Pdyn, Lamb1, Hpse, Msi2, Gpnmb, Nell1, Sertm1, Stn1, Neto2, Sst, Igf1

Study: GSE12481
